Organism: Homo sapiens
Source: Enrichr library LINCS L1000 Chem Pert
Set type: genes differentially expressed after treatment with a drug or compound
Resource: https://clue.io/

Up-regulated or higher (23):
STUM, GABRA4, ABHD2, HLA-DRA, PRKAR1B, UTP25, TLR4, AP1M2, GATA3, ACO2, DKK3, CSNK1A1, CCL5, ATP6V0E2, CASP10, PHKB, NRG1, ASMT, EHMT1, CHRNB1, ARHGEF9, APC2, PIK3R4

Down-regulated or lower (15):
- LAMC3 (laminin subunit gamma 3)
- NPR1 (natriuretic peptide receptor 1)
- TOMM34 (translocase of outer mitochondrial membrane 34)
- SLC25A13 (solute carrier family 25 member 13)
- LOX (lysyl oxidase)
- NEU2 (neuraminidase 2)
- CYLD (CYLD lysine 63 deubiquitinase)
- OR7C1 (olfactory receptor family 7 subfamily C member 1)
- DDX31 (DEAD-box helicase 31)
- COMMD8 (COMM domain containing 8)
- XK (X-linked Kx blood group antigen, Kell and VPS13A binding protein)
- HAVCR1 (hepatitis A virus cellular receptor 1)
- HUS1 (HUS1 checkpoint clamp component)
- BTD (biotinidase)
- SLC27A3 (solute carrier family 27 member 3)

Gene list: CPD001 MCF7 6H-fenbufen-10.0
